# Ritonavir_SW 1271

Organism: Homo sapiens
Source: Harmonizome dataset Tahoe Therapeutics Tahoe 100M Perturbation Atlas
Set type: drug perturbation
Association: gene-drug perturbation associations by differential expression of gene following drug perturbation
Measurement: gene expression by RNA-seq

Ritonavir perturbation in SW 1271 cell line (Tahoe Therapeutics)

Increased expression (100):
BIRC3, TRIO, UACA, SMAD3, VMP1, FTH1, JMJD1C, AKAP12, MACF1, ITSN2, SAMD4A, RIGI, NCEH1, ERRFI1, PLOD2, IL1RAP, CEMIP2, ITGB4, NAV2, SET, ELL2, RAI1, NKTR, CHD1, EGR1,
AREG, TMEM245, MSN, SVIL, DDX60, EXT1, ANXA1, BIRC6, STAT1, PPP4R4, DIAPH1, BHLHE40, NEDD4, IGF2BP2, ITPRID2, SMC5, NGLY1, CCNL1, FAM3C, ZC3HAV1, MYOF, RSRC2, PRG2, BAZ1B, RNF19A,
MIS18BP1, KTN1, KMT2E, HNRNPU, RBMS3, NAMPT, SIPA1L3, CAPRIN2, PCMTD1, MB21D2, STK24, ZBTB10, ITGB5, VEGFA, ARHGAP21, ANO6, ITGAV, NIPBL, MAP3K5, PPFIBP1, SLC20A1, NDRG1, CCDC88A, FSD1L, TAF1D,
PAG1, PDE10A, RPL36, SMAD2, NEDD4L, CAMKMT, TMTC2, EGFR, ERO1A, DARS1, DIP2B, BCAR3, NR1D2, PACS1, ATP13A3, HDAC9, CYFIP1, IFIT2, ITGA3, KRIT1, SHB, DGKD, YTHDC1, CCNT2, SFSWAP

Decreased expression (100):
GAPDH VIM HSP90B1 TPT1 HSPA5 TMSB10 HMGA2 GNAS AGAP1 IGF2 MAP1B GBE1 FUS ATM PNRC1 INTS6 ANKRD11 CD44 TM4SF1 OSMR ACTG1 CANX PALM2AKAP2 NUCKS1 AHNAK
MDGA2 SMYD3 UBC H3-3B RALY EIF4A1 RPS13 FMN1 HNRNPA2B1 EEF2 DEK DPYD CELF1 CDH4 RRBP1 G3BP1 AP2B1 RBM39 MED13L ZFAND3 RPL26 PHF3 MTHFD1L SCAPER PDCD6IP
HSP90AA1 S100A10 DSCAM NPC1 HSPH1 LIMS1 TBC1D8 RPS8 ENO2 CSDE1 YWHAB SDC4 HMGA1 IMMP2L PKM RABGEF1 CALM2 AEBP2 RBMX TBC1D5 HNRNPK TCF12 ITPR2 ARPC2 UMAD1
PHF21A PTMA BZW1 SHANK2 ASH1L RANBP17 GSK3B TANC2 BASP1 SEPTIN7 RPS27A PTPN14 CALU PYGL ZMYND8 TRPC4AP BBX NPM1 WSB1 SEPTIN9 ZFAND6 ZBTB7A PRELID2 ATG7 POTEF
